Organism: Homo sapiens
Source: Enrichr library LINCS L1000 Chem Pert
Set type: genes differentially expressed after treatment with a drug or compound
Resource: https://clue.io/

Up-regulated or higher (82):
ABCC8, ADH1B, AGRN, ALDOB, AOX1, APEH, ARID1A, ASPH, ATN1, ATXN7L1, AVP, BAZ2A, BBIP1, BIN3-IT1, BLOC1S1, BMP15, CA5BP1, CBFA2T2, CCDC144A, CCL8, CDK10, CDKN2A, CFLAR, CLEC4A, CNNM3,
COCH, CORIN, CPNE6, CRISP1, CTRB2, CUL3, DBH, DDR1, DR1, DSG2, DUSP1, ECEL1, EGF, EHD1, EPHB2, EPS8, ERBB3, ETF1, FBXO5, FCGR2C, FIS1, FSHB, GHR, GUCY1B1, GYG2,
GYPA, HBS1L, HESX1, IGF2R, IKBKB, INPP1, ITGA2B, ITGB3, KAT7, KHDRBS3, KRIT1, MAGEB2, MAP3K4, MAU2, MPIG6B, MTMR7, NFIB, NPBWR2, NR2F6, PHKG2, PLEKHM1, PLPBP, PLS1, PMP22, PNLIPRP2,
PPIG, PPP2R5D, PPP6R1, PRY, ST3GAL6, TMEM50A, ZNF586

Down-regulated or lower (79):
ACTB, AGK, ALDOC, ARID4B, ASAP2, ASMT, ATOX1, ATP2A3, ATP2C1, ATP6V0E1, ATXN1, BLK, BPESC1, CASP10, CCKAR, CD3G, CD4, CD81, CEND1, CR2, CRBN, CUL9, DAXX, DCAF11, DNAH17,
DNAJC4, DPYD, DTNB, DTX2, EDA2R, EYA2, FASTKD5, FBXO11, FZD1, GLRX3, GPR161, HFE, HLA-DMA, HLF, HLTF, HUWE1, ICOS, IRF5, ITGB2, KBTBD2, LHX2, LINC01565, LOC100506162, LSM14A, MARK1,
NPEPL1, NUSAP1, PCBD1, PKLR, PLSCR2, POLD4, PPP1R14B, PSMB1, PUM2, PVR, REEP4, RPA1, RREB1, SLC29A1, SMNDC1, SOX11, TAOK2, TCF12, TEP1, TRAPPC6A, TRMT5, USP14, WNT7A, WSB2, YRDC,
ZNF787, ZNF79, ZNHIT3, ZNHIT6

Gene list: CPD003 MCF7 6H-trichostatin a-10.0
